Organism: Homo sapiens
Source: Enrichr library L1000 Kinase and GPCR Perturbations
Set type: genes differentially expressed after knockdown, knockout, mutation or overexpression of the named gene
Resource: https://clue.io/

Up-regulated or higher (300):
RPL13A AFF3 CRCP OXLD1 RAP1GAP FAIM2 ANKS1B CACNG1 ZNF471 GRN CPLANE1 RPL37 RPS24 IKBKE PRKAR2A LOC100272228 TRBV10-2 ENOX2 ATP8B3 TFG POLD4 CCDC82 DKFZP434C153 NPHP1 KIR3DX1
CFAP68 RRH CIITA RRAGB TP53AIP1 ZNF224 HES2 LAGE3 VENTXP1 RPL3 RPS13 NOX5 SLC25A16 LINC01565 FAM186A USP5 PDX1 SPIDR HDAC6 GIPR FMO6P LRRC1 RAB7A GPR68 PFKFB4
NOS1AP MRPS16 CNKSR2 FLJ11710 CDH20 SKIC2 INO80B RECQL5 HEPH ARHGAP1 SCAND2P TNR INPPL1 EPHA3 B3GALT1 ERBB3 MUC3A SLC35H1 GNA15 SP3P STXBP2 MARCHF6 IFNA4 TF SACK1E
CABP2 COQ8B MYLK SERGEF USP6NL YIPF6 TIAM2 KRT35 ZNF3 PIK3C2B AKAP1 PFKFB2 SSTR1 CACNB4 LINC00328 ZIC4 EIF4E2 MTRF1L PRO2012 MAPKAPK5-AS1 TRPV5 GNPDA1 ALS2CL FABP5 MAGIX
DLGAP1 CCR4 LOC100127886 SOX4 WASHC5 CFTR KLHL28 NIPSNAP1 FGF12 DRD1 ADAM22 ZNF335 POPDC2 COPS7A AGL CRYBA1 FAM149B1 NFKBIL1 ECH1 VPS50 JPH2 TMEM50A L3MBTL1 CD3E PCDHGA8
SCRN3 CACFD1 SPG21 IFNA2 LAMA1 OPRM1 DGKB NR1H2 TMEM94 ANKZF1 FN3K APEX2 MMP24 FKBP14 ABCC3 TRMO LUZP2 GOLGA8G MVP PRKG2 IL17RC DDR1-DT PRKCA HS3ST3B1 MRM1
KNL1 ZBTB7A RUNDC3A EGFR SCP2 SLC24A2 RWDD3 ZNF81 PART1 COL19A1 OR7A10 OR12D2 RPL23A IFNA16 IKZF1 FLJ13224 FOXN3-AS2 GJA9 PCSK7 SIL1 SLC4A10 CACNA1E ARHGEF5 LOC92249 INKA2
VPS39 ASCL2 PNPO BTRC NHERF4 ASB4 SLC30A4 SHOX HTR1D SIRT5 ADRA1A KCNA2 GRIK4 RELB SCNN1D TKFC PDK2 HPS1 GDPD2 LGALS13 LIPA RPLP1 CCDC40 IBA57 CHRND
CANT1 ATXN7L1 POFUT1 RARB PGLYRP4 SLC11A2 SCAND1 GML LMO7 TECTA SBSPON DECR1 LOC145678 TRIM10 PSG1 TMC7 GUCY1B2 MYCBP TRD B3GALT5 ZNF770 FAM3A PRRG2 ZNF355P ZNF576
H2BC3 SNAP25 TRPC7 TAS2R14 MYO7B BCL2 GARNL3 NOS1 AKIRIN2-AS1 MC2R LOC100128640 ANO10 CLUL1 SEPTIN4 DNAJC16 STAP2 CFAP74 TBX6 IFNA8 DCAF8 ZNF440 TAS2R4 NEU2 ABCB8 ACSL6
H2BC15 SMR3A TMPRSS5 MGC13053 SNX29P2 SLC66A1 MAGEC3 MVK TP63 ADARB2 TRAPPC3 SEMA7A CRHR2 MTMR10 SUV39H1 SIRT6 SLC25A13 LRAT FOXD2 CRYBA4 OXSM ERCC5 HCRTR1 ATP2B3 HOXB8
CARD10 MAPK4 SLCO1A2 ETAA1 PMFBP1 NUMA1 SIRT3 TCP10L PPFIBP2 MORC1 CCL25 PRSS23 STAG2 GPR32 ALOXE3 ITGB1 TBX4 LFNG TP53BP1 EML2 GALE SERPINA3 MPL TIGD6 ZSWIM1

Down-regulated or lower (300):
ABL2, ACTR8, ADAM30, AGGF1, ARC, ARHGAP28, ATP6V0A2, ATP6V0B, BAZ1B, BCAP29, BIRC5, BRCA1, BTF3, C12orf43, C2CD2L, C5AR2, CACNA1G, CACYBP, CBL, CCDC177, CCDC70, CCIN, CD320, CDC25C, CDC45,
CDK1, CEACAM3, CEP104, CFAP46, CGGBP1, CHAF1A, CHAF1B, CHD5, CHEK1, CHERP, CHRNA10, CLN8, CLSPN, CLTA, CNTN2, CPNE3, CPSF1, CPSF6, CREBBP, CRELD2, CRK, CRX, CRYGA, CSNK1E, CTCF,
CTNNAL1, CYP2A7P1, DDX10, DDX49, DFFB, DGCR2, DGCR8, DHFR, DHX38, DNMT1, DOCK6, DONSON, DRAP1, DRD4, E2F1, EBNA1BP2, EFCAB14, EIF4EBP1, ELAC1, ELL, EMC1, EMC8, EP400, EPM2A, ERCC4,
ESRRB, EXO1, EXOSC4, EZH2, FAM182B, FAM20B, FANCA, FBXO22, FBXW10B, FCAR, FEN1, FLII, FLT4, FNDC11, FOXE3, FSCN3, G6PC2, GABPB1, GALR1, GEMIN4, GINS2, GINS3, GLI2, GMNN, GNB5,
GOLT1B, GPR161, GPR45, GPR63, GRIN2B, GTF2A2, GTPBP8, GTSE1, HJURP, HOXA10, HOXA4, HOXA5, HOXD12, HSF2BP, HTR3B, HYDIN, ID2B, IL10, IL3, INCENP, INE1, INPP1, INPP4A, INSL6, INTS15,
ITGAE, KANK3, KCNC4, KCNJ14, KCNJ5, KDM5A, KIAA0509, KIF11, KIFC1, KIT, KLHL22, KRT8, LATS1, LCAT, LNPEP, LOC100287483, LOC100288594, LUZP4, MAPK1, MAPK11, MAST1, MAT2A, MATR3, MBOAT7, MBTPS1,
MC3R, MCHR1, MCM10, MCM3, MCM4, MCMBP, MIER2, MSH6, MTNR1A, MYH15, NCAPG, NCAPG2, NCAPH2, NDC80, NEMP1, NFATC1, NFKBIB, NFKBIE, NOL10, NOLC1, NRDE2, NRF1, NRL, NSD3, NUDC,
OPN1SW, OR1F2P, OR2H1, OTOF, PAFAH1B1, PAGR1, PBOV1, PCDHGA11, PCMT1, PDGFB, PDHA2, PDHX, PHLPP2, PICALM, PIDD1, PIK3CG, PKNOX1, PLAA, PLSCR1, POLR1E, PPIE, PPM1D, PPP1R12A, PPP1R2C, PPP2CB,
PPP2R3C, PPP2R5A, PRKACG, PSG11, PSIP1, PSMD2, PSME1, PTCH2, PTPN21, R3HCC1, RAD51, RAD54L, RALA, RANBP3, RBBP9, RBFA, RBMXL2, RECQL4, RFC1, RFX1, RNF40, RPIA, RPL13, RPL7A, RPS10,
RPS18, RPS23, RPS27A, RPS4X, RUVBL1, SCAPER, SCCPDH, SEC14L3, SEMA4F, SENP3, SETDB1, SIN3B, SLC13A4, SLC19A1, SLC25A30, SLC4A1AP, SLC66A3, SMARCA4, SMC4, SMG6, SMURF1, SPATA31C2, SPC25, SRP72, SRSF2,
SSBP2, ST7L, STRN, SUMO2, SYN3, TACR3, TAOK2, TCP11, TEDC2, TEX13A, TEX15, TEX28, THAP11, TIMELESS, TMED5, TMEM109, TMEM222, TNFAIP1, TOP3A, TRAPPC9, TRIM28, TRIP11, TSSK2, TTI2, UBE2A,
UBE2B, UBE2C, UBE2D2, UCHL5, URB1, USP29, VPS28, WDCP, WDHD1, WDR76, WIZ, ZCCHC14, ZFR2, ZFYVE9, ZNF250, ZNF276, ZNF280A, ZNF280B, ZNF34, ZNF550, ZNF614, ZNF696, ZNF749, ZNF764, ZZEF1

Gene list: NEK2 knockdown 96h HT29
